Organism: Homo sapiens
Source: Enrichr library LINCS L1000 Chem Pert Consensus Sigs
Set type: genes differentially expressed after treatment with a drug or compound
Resource: https://maayanlab.cloud/sigcom-lincs/#/Download

Up-regulated or higher (244):
LMO2, DPYSL3, KDM5D, TFPI, FN1, FADS2, SLC38A1, SV2A, EIF1AY, HMGB2, CDC25B, ENO2, CHI3L1, MTHFD2, MUC5B, TMEM158, TRIB3, ACSL1, SERPINA1, DHRS2, PLCB1, SLC38A2, MB, BNIP3L, EBP,
FABP7, THBS2, SETD5, TFF1, ALCAM, TSPAN4, SLCO4C1, DICER1, NOTCH1, INAVA, SREBF1, DPYSL2, TARP, SLC6A8, FADS1, EXT1, F12, MYH11, RPS4Y1, LY96, NR2F1, CSTA, FAR2, SVIL, ITIH2,
SEPHS2, RNF187, ACSS3, HMOX1, CBS, GTF2IRD1, ABCC4, CFI, FASN, ATP2A2, SLC35F2, CKAP4, SEC24D, TKT, CLGN, SEMA4C, RNF128, FGG, CTSD, MVD, NUP85, KRT19, KRT13, VOPP1, TRIB2,
LBR, TNFRSF1A, CEP170, HMGCR, HSD17B7, GNAI1, MYC, MAGED1, ADGRE5, MEIS1, WNT5A, RBM38, SREBF2, GPNMB, CYP1B1, GNPDA1, CDKN1B, ARPP19, IGFBP1, NUPR1, ISL1, ASGR2, NPIPB3, HHEX, SEMA3F,
DPYD, B4GALT5, ENPP1, SH2B3, SOBP, PLN, FGL2, TYMS, XPOT, IDI1, FRY, AK4, HK2, GPX2, SLC1A4, BMP4, MAGEA12, HSPA13, FBXL12, DNAJA3, PSAT1, TUBA1A, CYP51A1, TMEM97, MSMO1,
CSK, ELOVL6, ZNF430, IFI16, MAGEA6, MAOA, INPP5A, ODAM, NSDHL, PLPP3, TLR4, LY6E, CALML5, LGALS2, DHCR24, SCD, GRB10, ABCC5, SLC7A11, TTN, NUSAP1, HERPUD1, ASNS, SEL1L3, MAGEA3,
CHAC1, YBX3, PCK2, RNF130, CALR, LPIN1, LRIG1, SGK1, GDF15, PRR7, DAPK1, EIF4EBP1, SPRY2, HGSNAT, PHGDH, ANG, HIRA, ITGB2, LMO4, GAPDH, SLC25A37, GLUL, PRUNE2, TLE4, G6PD,
RRM2, SHMT2, NPEPL1, MAPKAPK5, TCTA, TBL1X, ORAI3, FGB, PSPH, EDEM1, RAB31, FDFT1, HMGCS1, SQLE, PLCXD1, SPINK1, CLEC7A, COG7, CEBPB, HILPDA, ALDH3A1, KLF2, FDPS, DHCR7, VEGFA,
PNMA2, ACAT2, LYZ, DDIT4, MNDA, LRP8, WT1, PIR, DDIT3, IDH1, ADAMTS1, FABP6, SLC7A1, BLVRB, VLDLR, AVL9, LPCAT4, DUOX2, LSS, IRAK1, MID1IP1, PTN, DOCK4, APOB, CHST15,
CLEC2B, NTS, RAP2A, HLF, CHST2, KRT15, TNS3, LDLR, TGFA, TMX4, ZNF217, DLK1, CREB3L2, TNNT1, FZD1, INSIG1, GSDME, C3, AHNAK2

Down-regulated or lower (240):
TPD52L1 ITM2A GRB14 ISG15 NRIP3 CYP26B1 RHOD MRPS2 CTSV ACD LRRN3 PPIG PCK1 SERPINB9 SORL1 REXO2 MT1G PLAAT3 TRIM22 MAL IFIT1 RPS26 SPTBN1 ERAP1 MT1F
SSBP2 TIMM22 S100A10 NDUFB8 ABCA8 TUBB2A CMC2 MYBL1 AK1 DHRS7 MRPS16 NEDD9 PSMD9 LGALS3 LYRM4 RGCC CCN1 FXYD1 SERPINB2 ECI2 HSPB8 PSMB9 MRPL11 MMP3 AP3S1
TSPAN13 TENT5A MRPL16 CXCL5 SPA17 STX18 SUCLG1 GLO1 GSTM3 CD96 NDUFV1 STAP1 CLTB SCYL3 S100A4 STAT4 CDO1 CREM KIFAP3 GPER1 CRIPT SELENOW SEC61B CD59 CHMP4A
RGS10 FAM107A SPON1 ADD3 IFI27 MALL LAMC2 CXCL1 PAEP PPBP GALNT6 ISCU SERPINB6 PLEK2 MNAT1 ANPEP TOB1 CYBA RIDA ZNF589 CARMIL1 MT1E OLFML3 NPR3 TGFB2
MT1X RPL35 G0S2 MT1HL1 TCN1 LANCL1 GALC PTHLH GSTP1 CA2 CDA ZNF165 ADAM19 TXNIP DNASE1L3 LTB RASGRP1 CA4 CAB39 ME2 NDRG2 MGST3 PRPF4 CLU SOX9
NAT1 GADD45G ECM2 GJA1 CNN3 PSMD5 ADK PFKFB3 PTGDS CAST HLA-B PBK CCN2 HOMER2 CXCL14 ATP5MC3 POLE3 JUN AGR2 RPA3 COL2A1 TTC39A PRR5L ZNF415 CD69
CIAO3 NDUFB5 TMC5 NDUFA8 RAP1B CAPN1 CCNE2 CLIC3 ARHGAP29 MSX1 ANXA1 NQO2 RND3 RHOB SERPINB1 AMOTL2 PSMB8 MT1H MYO6 ADIRF SERPINA5 QDPR EGF ITM2C CXCL2
PSMB7 CRYAB MT1M HSPA4L SCGB2A2 TKTL1 SCRG1 COL5A2 CXCL3 RHCG GSN NSA2 NELL1 CAV2 EFHD1 ALDH5A1 CXCL8 RGS2 SCGB1D2 HLA-C ASRGL1 KLF10 ITGB1BP1 RCAN1 BIRC3
CEACAM1 AREG GABARAPL2 F3 SRC FAM13A EDF1 UCHL1 BTG3 TP53I3 EHD1 LPL AOC1 CIB2 YPEL5 KLK11 CAV1 DCTN3 EXOSC4 LDHB PTP4A1 BTG1 SUPV3L1 SLC26A2 PIP5K1B
TPST2 HTRA2 SH3GL3 CHEK1 CSRP2 PCDH9 CTSZ LIMA1 PI3 CXCL12 KLK10 CEBPA MYO1B MAPK13 TCIM

Gene set: Pimozide
